Organism: Homo sapiens
Source: Enrichr library Proteomics Drug Atlas 2023
Set type: proteins whose abundance changes after treatment with a compound
Resource: https://www.nature.com/articles/s41587-022-01539-0

Up-regulated or higher (146):
- ANLN (anillin, actin binding protein)
- ARHGAP11A (Rho GTPase activating protein 11A)
- ARHGAP19 (Rho GTPase activating protein 19)
- ARID5B (AT-rich interaction domain 5B)
- ASPM (assembly factor for spindle microtubules)
- AURKA (aurora kinase A)
- AURKB (aurora kinase B)
- AXIN2 (axin 2)
- AZGP1 (alpha-2-glycoprotein 1, zinc-binding)
- B2M (beta-2-microglobulin)
- BBS9 (Bardet-Biedl syndrome 9)
- BIRC5 (baculoviral IAP repeat containing 5)
- BLOC1S5 (biogenesis of lysosomal organelles complex 1 subunit 5)
- BRIP1 (BRCA1 interacting DNA helicase 1)
- BUB1 (BUB1 mitotic checkpoint serine/threonine kinase)
- BUB1B (BUB1 mitotic checkpoint serine/threonine kinase B)
- CCDC138 (coiled-coil domain containing 138)
- CCDC91 (coiled-coil domain containing 91)
- CCNA1 (cyclin A1)
- CCNA2 (cyclin A2)
- CCNB1 (cyclin B1)
- CCNB2 (cyclin B2)
- CDC20 (cell division cycle 20)
- CDC25B (cell division cycle 25B)
- CDC6 (cell division cycle 6)
- CDC7 (cell division cycle 7)
- CDCA2 (cell division cycle associated 2)
- CDCA5 (cell division cycle associated 5)
- CDCA8 (cell division cycle associated 8)
- CDKN3 (cyclin dependent kinase inhibitor 3)
- CENPE (centromere protein E)
- CENPF (centromere protein F)
- CENPM (centromere protein M)
- CEP55 (centrosomal protein 55)
- CHAF1A (chromatin assembly factor 1 subunit A)
- CHEK1 (checkpoint kinase 1)
- CLSPN (claspin)
- CREG1 (cellular repressor of E1A stimulated genes 1)
- CTNNAL1 (catenin alpha like 1)
- CTNND2 (catenin delta 2)
- DEPDC1B (DEP domain containing 1B)
- DIAPH3 (diaphanous related formin 3)
- DLGAP5 (DLG associated protein 5)
- DMD (dystrophin)
- DNA2 (DNA replication helicase/nuclease 2)
- DNAH6 (dynein axonemal heavy chain 6)
- DONSON (DNA replication fork stabilization factor DONSON)
- DTL (denticleless E3 ubiquitin protein ligase adapter)
- ECT2 (epithelial cell transforming 2)
- ENC1 (ectodermal-neural cortex 1)
- ENKD1 (enkurin domain containing 1)
- ESPL1 (extra spindle pole bodies like 1, separase)
- EXO1 (exonuclease 1)
- FAM111B (FAM111 trypsin like peptidase B)
- FBN3 (fibrillin 3)
- FBXO5 (F-box protein 5)
- FOXM1 (forkhead box M1)
- G2E3 (G2/M-phase specific E3 ubiquitin protein ligase)
- GEN1 (GEN1 structure-specific endonuclease)
- GMNN (geminin DNA replication inhibitor)
- GTSE1 (G2 and S-phase expressed 1)
- HELLS (helicase, lymphoid specific)
- HMMR (hyaluronan mediated motility receptor)
- HOXA10 (homeobox A10)
- HYLS1 (HYLS1 centriolar and ciliogenesis associated)
- INCENP (inner centromere protein)
- KIF11 (kinesin family member 11)
- KIF18A (kinesin family member 18A)
- KIF18B (kinesin family member 18B)
- KIF20A (kinesin family member 20A)
- KIF20B (kinesin family member 20B)
- KIF22 (kinesin family member 22)
- KIF2C (kinesin family member 2C)
- KIFC1 (kinesin family member C1)
- KLHL23 (kelch like family member 23)
- KMT2B (lysine methyltransferase 2B)
- KNL1 (kinetochore scaffold 1)
- KNSTRN (kinetochore localized astrin (SPAG5) binding protein)
- KPNA2 (karyopherin subunit alpha 2)
- LMLN (leishmanolysin like peptidase)
- LRR1 (leucine rich repeat protein 1)
- MAGEF1 (MAGE family member F1)
- MCM10 (minichromosome maintenance 10 replication initiation factor)
- MELK (maternal embryonic leucine zipper kinase)
- MIS18A (MIS18 kinetochore protein A)
- MIS18BP1 (MIS18 binding protein 1)
- MSANTD3 (Myb/SANT DNA binding domain containing 3)
- MTFR2 (mitochondrial fission regulator 2)
- MYBL2 (MYB proto-oncogene like 2)
- MYO15A (myosin XVA)
- NAF1 (nuclear assembly factor 1 ribonucleoprotein)
- NCAM1 (neural cell adhesion molecule 1)
- NDC80 (NDC80 kinetochore complex component)
- NEK2 (NIMA related kinase 2)
- NET1 (neuroepithelial cell transforming 1)
- OBI1 (ORC ubiquitin ligase 1)
- PBK (PDZ binding kinase)
- PCLAF (PCNA clamp associated factor)
- PKMYT1 (protein kinase, membrane associated tyrosine/threonine 1)
- PLK1 (polo like kinase 1)
- PRR11 (proline rich 11)
- PSRC1 (proline and serine rich coiled-coil 1)
- PTPN18 (protein tyrosine phosphatase non-receptor type 18)
- PTTG1 (PTTG1 regulator of sister chromatid separation, securin)
- RAD51 (RAD51 recombinase)
- RAD51AP1 (RAD51 associated protein 1)
- RAD54B (RAD54 homolog B)
- RAD54L (RAD54 like)
- REEP1 (receptor accessory protein 1)
- RFWD3 (ring finger and WD repeat domain 3)
- RPL30 (ribosomal protein L30)
- RRM2 (ribonucleotide reductase regulatory subunit M2)
- SACK1D (scaffolding CK1 anchoring protein D)
- SAPCD2 (suppressor APC domain containing 2)
- SASS6 (SAS-6 centriolar assembly protein)
- SBSN (suprabasin)
- SCRN1 (secernin 1)
- SGO2 (shugoshin 2)
- SHCBP1 (SHC binding and spindle associated 1)
- SKP2 (S-phase kinase associated protein 2)
- SLBP (stem-loop histone mRNA binding protein)
- SMO (smoothened, frizzled class receptor)
- SPDL1 (spindle apparatus coiled-coil protein 1)
- STIL (STIL centriolar assembly protein)
- STK17B (serine/threonine kinase 17b)
- SUV39H1 (SUV39H1 histone lysine methyltransferase)
- TK1 (thymidine kinase 1)
- TOP2A (DNA topoisomerase II alpha)
- TPX2 (TPX2 microtubule nucleation factor)
- TRIB1 (tribbles pseudokinase 1)
- TRIM29 (tripartite motif containing 29)
- TTK (TTK protein kinase)
- TYMS (thymidylate synthetase)
- TYRO3 (TYRO3 protein tyrosine kinase)
- UBE2C (ubiquitin conjugating enzyme E2 C)
- UBE2S (ubiquitin conjugating enzyme E2 S)
- UBE2T (ubiquitin conjugating enzyme E2 T)
- UHRF1 (ubiquitin like with PHD and ring finger domains 1)
- USP22 (ubiquitin specific peptidase 22)
- WDR20 (WD repeat domain 20)
- WDR76 (WD repeat domain 76)
- ZBTB2 (zinc finger and BTB domain containing 2)
- ZFYVE9 (zinc finger FYVE-type containing 9)
- ZNF445 (zinc finger protein 445)
- ZNF518A (zinc finger protein 518A)
- ZUP1 (zinc finger containing ubiquitin peptidase 1)

Down-regulated or lower (141):
- AAMDC (adipogenesis associated Mth938 domain containing)
- ABCD1 (ATP binding cassette subfamily D member 1)
- ABHD4 (abhydrolase domain containing 4, N-acyl phospholipase B)
- ABRACL (ABRA C-terminal like)
- ADGRE2 (adhesion G protein-coupled receptor E2)
- ADIRF (adipogenesis regulatory factor)
- AKR1C2 (aldo-keto reductase family 1 member C2)
- APOBEC3G (apolipoprotein B mRNA editing enzyme catalytic subunit 3G)
- ATG4A (autophagy related 4A cysteine peptidase)
- BAIAP2 (BAR/IMD domain containing adaptor protein 2)
- CALCOCO1 (calcium binding and coiled-coil domain 1)
- CCDC158 (coiled-coil domain containing 158)
- CCDC28A (coiled-coil domain containing 28A)
- CDC42EP3 (CDC42 effector protein 3)
- CDKN1A (cyclin dependent kinase inhibitor 1A)
- CDKN1B (cyclin dependent kinase inhibitor 1B)
- CERS4 (ceramide synthase 4)
- CES2 (carboxylesterase 2)
- CGRRF1 (cell growth regulator with ring finger domain 1)
- CMC1 (C-X9-C motif containing 1)
- COA6 (cytochrome c oxidase assembly factor 6)
- COL14A1 (collagen type XIV alpha 1 chain)
- COL6A6 (collagen type VI alpha 6 chain)
- COQ4 (coenzyme Q4)
- CSNK1G3 (casein kinase 1 gamma 3)
- CUL7 (cullin 7)
- CYP4F11 (cytochrome P450 family 4 subfamily F member 11)
- DIPK1A (divergent protein kinase domain 1A)
- EIF4EBP2 (eukaryotic translation initiation factor 4E binding protein 2)
- EML2 (EMAP like 2)
- EPDR1 (ependymin related 1)
- F13A1 (coagulation factor XIII A chain)
- F5 (coagulation factor V)
- FAM110A (family with sequence similarity 110 member A)
- FAM174A (family with sequence similarity 174 member A)
- FBF1 (Fas binding factor 1)
- FBXL2 (F-box and leucine rich repeat protein 2)
- FBXL20 (F-box and leucine rich repeat protein 20)
- FBXO44 (F-box protein 44)
- FCHSD1 (FCH and double SH3 domains 1)
- FDXR (ferredoxin reductase)
- FHIT (fragile histidine triad diadenosine triphosphatase)
- FTH1 (ferritin heavy chain 1)
- FTL (ferritin light chain)
- GCLC (glutamate-cysteine ligase catalytic subunit)
- GDF15 (growth differentiation factor 15)
- GLRX (glutaredoxin)
- GRAMD4 (GRAM domain containing 4)
- HMOX1 (heme oxygenase 1)
- ICAM5 (intercellular adhesion molecule 5)
- IFT81 (intraflagellar transport 81)
- IGFBP5 (insulin like growth factor binding protein 5)
- IGSF8 (immunoglobulin superfamily member 8)
- INHBA (inhibin subunit beta A)
- IRF6 (interferon regulatory factor 6)
- IRF9 (interferon regulatory factor 9)
- KCTD6 (potassium channel tetramerization domain containing 6)
- KDM5B (lysine demethylase 5B)
- KLHDC8B (kelch domain containing 8B)
- LAMB2 (laminin subunit beta 2)
- LMBRD1 (LMBR1 domain containing 1)
- LRP10 (LDL receptor related protein 10)
- LRRC49 (leucine rich repeat containing 49)
- MAP1B (microtubule associated protein 1B)
- MEGF8 (multiple EGF like domains 8)
- MID2 (midline 2)
- MYH13 (myosin heavy chain 13)
- NCOA4 (nuclear receptor coactivator 4)
- NDRG1 (N-myc downstream regulated 1)
- NLRP1 (NLR family pyrin domain containing 1)
- NR3C1 (nuclear receptor subfamily 3 group C member 1)
- NRBF2 (nuclear receptor binding factor 2)
- NUDT12 (nudix hydrolase 12)
- OAF (out at first homolog)
- PBXIP1 (PBX homeobox interacting protein 1)
- PCBD1 (pterin-4 alpha-carbinolamine dehydratase 1)
- PDGFC (platelet derived growth factor C)
- PGPEP1 (pyroglutamyl-peptidase I)
- PHYKPL (5-phosphohydroxy-L-lysine phospho-lyase)
- PLA2G12A (phospholipase A2 group XIIA)
- PLCD1 (phospholipase C delta 1)
- PLD6 (phospholipase D family member 6)
- PLEK (pleckstrin)
- PLEKHA8 (pleckstrin homology domain containing A8)
- PLEKHG1 (pleckstrin homology and RhoGEF domain containing G1)
- PLSCR3 (phospholipid scramblase 3)
- PPL (periplakin)
- PPP2R5C (protein phosphatase 2 regulatory subunit B'gamma)
- PSAP (prosaposin)
- PSEN2 (presenilin 2)
- PSMC1 (proteasome 26S subunit, ATPase 1)
- RABAC1 (Rab acceptor 1)
- RGPD8 (RANBP2 like and GRIP domain containing 8)
- RNASE4 (ribonuclease A family member 4)
- RNF126 (ring finger protein 126)
- S100A11 (S100 calcium binding protein A11)
- SDHAF4 (succinate dehydrogenase complex assembly factor 4)
- SDSL (serine dehydratase like)
- SERINC1 (serine incorporator 1)
- SERINC5 (serine incorporator 5)
- SERPINE1 (serpin family E member 1)
- SF3B4 (splicing factor 3b subunit 4)
- SHFL (shiftless antiviral inhibitor of ribosomal frameshifting)
- SLC16A6 (solute carrier family 16 member 6)
- SLC26A6 (solute carrier family 26 member 6)
- SLC43A2 (solute carrier family 43 member 2)
- SLC44A2 (solute carrier family 44 member 2 (CTL2 blood group))
- SLC67A1 (solute carrier family 67 member 1)
- SLC7A11 (solute carrier family 7 member 11)
- SNRPF (small nuclear ribonucleoprotein polypeptide F)
- SRSF9 (serine and arginine rich splicing factor 9)
- SRXN1 (sulfiredoxin 1)
- STK16 (serine/threonine kinase 16)
- SYK (spleen associated tyrosine kinase)
- SYTL1 (synaptotagmin like 1)
- TBC1D25 (TBC1 domain family member 25)
- TECPR1 (tectonin beta-propeller repeat containing 1)
- TEP1 (telomerase associated protein 1)
- TFDP2 (transcription factor Dp-2)
- TIMP3 (TIMP metallopeptidase inhibitor 3)
- TMC4 (transmembrane channel like 4)
- TMEM242 (transmembrane protein 242)
- TMEM64 (transmembrane protein 64)
- TMOD1 (tropomodulin 1)
- TOM1 (target of myb1 membrane trafficking protein)
- TOPORS (TOP1 binding arginine/serine rich protein, E3 ubiquitin ligase)
- TOR2A (torsin family 2 member A)
- TP53I3 (tumor protein p53 inducible protein 3)
- TSKU (tsukushi, small leucine rich proteoglycan)
- TTC17 (tetratricopeptide repeat domain 17)
- TUFT1 (tuftelin 1)
- TWSG1 (twisted gastrulation BMP signaling modulator 1)
- UQCRB (ubiquinol-cytochrome c reductase binding protein)
- VGF (VGF nerve growth factor inducible)
- WTAP (WT1 associated protein)
- YIPF1 (Yip1 domain family member 1)
- YPEL5 (yippee like 5)
- ZFP64 (ZFP64 zinc finger protein)
- ZNF483 (zinc finger protein 483)
- ZSWIM7 (zinc finger SWIM-type containing 7)
- ZYX (zyxin)

Gene set: Betamethasone
